Gene list: Genes Changed In Foxp2/Olfm3-expressing Neurons Of zQ175DN Vs WT PMID32681824
Species: Homo sapiens
Database: Enrichr library HDSigDB Human 2021
Study: PMID:32681824
Set type: gene signatures collected for Huntington's disease research
Resource: https://www.hdinhd.org/

Genes (642):
TENM4, WSCD2, SNX29P2, TMCC1, PPP1R1B, GSG1L, PDZD2, MAN1A2, GPR158, TMTC2, SYTL5, SHANK2, PCDH9, EDIL3, PPM1L, LRPAP1, CBFA2T3, RORA, NYAP2, TNR, KCNB2, TCF4, ARPP19, GALNT1, ARHGAP10,
ARHGAP20, KCNIP1, CDH10, LHFPL3, GPR137C, SYN3, TMEM196, CDH8, PLEKHA5, MAGI3, GAD1, UBR5, TTYH1, PARP8, EXOC6B, TRPM3, MMP16, PRKD1, PPP1R1A, CAMTA1, RBMS3, ANKFN1, XKR4, OGT, CAMKV,
RMDN1, SPECC1, ROBO2, KCTD16, SLC22A23, THRB, TLL1, CLVS1, KCTD8, ITCH, KIF5A, DENND1B, CNTNAP2, ZNF483, NELL1, SNURF, PCDH7, BCL11B, HECW2, ZDHHC14, EPB41L4B, PLCXD3, SGCZ, ZBTB11, UBE3A,
ARID5B, GRM3, KIAA1549L, NTM, TENM3, MACROD2, CADM2, DOCK3, SCN1A, NECAB1, SLIT2, CAMK2B, PTPRN, OXR1, KIAA0232, ESRRG, CLSTN3, KCND3, ENOX1, N4BP2L1, PTK7, SLC22A3, VSNL1, ADGRL3, PID1,
DNAAF9, MAP2, GARNL3, PDZRN4, C2CD5, UNC13A, TIAL1, MKLN1, KIRREL3, PHC2, SCAPER, SLC6A6, FUBP1, BTAF1, TPM1, SEZ6, HTR4, GALNT13, NMNAT2, PAK5, NGEF, NXPE4, MORF4L1, HS3ST5, MTCL1,
HOMER1, TENM1, TRIM9, BRAF, ATP9A, ASIC2, OSBPL8, SERPINE2, GRID2, MYO9A, TTYH3, BRD10, RANBP2, STRN, LRP6, TTC19, RERE, ME3, VWC2L, OXCT1, RNF112, ABAT, LRRC4C, HAP1, TLN2,
PBX3, GRM5, DHX30, ACTB, RUFY3, AP2B1, AREL1, ITSN2, TEF, HIVEP2, DAB1, PLXNA4, CAMK2A, CDC42BPA, RBFOX1, INF2, CSMD3, STAG1, CCDC85A, FUS, AKAP9, CCDC30, RBFOX3, ZBTB20, PCDH15,
NDRG4, ELAPOR1, NRXN2, GLS, CNTN5, CPLX2, MAPK1, NEBL, PTCHD4, CYRIB, SERGEF, UTRN, RAMP1, CKB, CUX1, PRKACB, ANKRD33B, DIP2B, MECP2, GPATCH8, STOX2, PPP1R2B, LRP1B, SYNE1, FNIP2,
GPR63, TBL1Y, KCNQ5, CNTNAP5, OLFM3, ZMYND8, EPHA4, HIP1R, ATP2C1, FNDC3B, ERBB4, HCN1, RGS7BP, SRGAP3, DCAF6, CATSPERE, GNAL, STXBP5, LMO4, ZC3H12C, RBFOX2, ALK, CACNA2D1, PDE4B, RCAN2,
UPP2, RIMBP2, DNM1, BAIAP2, SLC2A13, TACC1, PKIG, LZTS3, SLC7A14, SMC3, ADARB2, RNF150, DESI1, HS2ST1, P4HA1, FGF12, UNC5C, NRG1, CCSER1, ARL3, TNRC6C, PPP4R4, LARGE1, GALNT16, CALM3,
MAP3K13, ETV5, PDE1B, SSBP4, PCLO, CELF5, OSBPL9, CTTNBP2, TMEM191B, GRIN2A, TTC28, SPRED2, DENND1A, PITPNC1, NNAT, SORT1, ARB2A, ATP8A1, ZNF280D, SYBU, ZFYVE28, SEMA3E, BCR, TBC1D8, NPTN,
PNISR, ETNK1, PAM, SYN1, MARK2, EXOC4, RYR2, NR4A1, CNTNAP3, QTMAN, BACH2, DLGAP2, AHI1, CDH18, ARHGEF3, SRRM4, LINGO2, DGKI, RAP1GAP, TET2, PPM1E, SYT6, PTPN5, PRKAR1B, PCSK2,
PDE10A, GAREM1, PPFIA2, BICRA, RASGEF1A, DGKZ, GSK3B, LRRTM4, SIK2, NETO2, MCTP1, SLC8A1, PER1, EGFEM1P, BRINP3, SRGAP1, CRACDL, PTPRD, FRMD4B, FOXN3, ANKIB1, TSNAX, CNTNAP3B, EPHA7, SIK3,
ZSCAN26, ALCAM, SNX29, RGS11, ELMOD1, USP7, SPRED1, RHOBTB2, CAMK2D, HIVEP3, NEDD4L, LMO2, PCSK1N, CNTN4, DLG1, MAST4, GPRIN3, ATXN1, WIPF3, FOXP1, FRAS1, PER2, SREK1, DLGAP1, GABRA4,
SORBS2, CALM2, MT-ND4, RUNX2, ATP6V0B, PTPRT, ATP1B1, OTOF, CST3, PDE7B, TGFA, ABR, EXT1, PBX1, USP28, PTPRM, UTY, RBM25, MED13L, SLC35F1, MYT1L, FLNB, ZNF76, ADCY5, DCLK1,
PAK3, SCN4B, KDM2B, TMOD1, DOCK11, HS6ST2, DIAPH2, CNR1, SOBP, PTPRN2, SLC4A10, BRK1, TMEM191C, MBNL2, CACNA1E, NIN, KDM6A, CNTN3, RUNX1T1, LRBA, LRRK2, ATP2B1, RGS9, CAP2, RIC8B,
TMTC1, R3HDM1, NKAIN2, MGAT4C, KCTD1, CAMK1D, GRIA1, GALNT17, GRIK4, KMT2A, SNAP25, SRSF5, RALYL, EPB41, PTPRS, MEIS2, PENK, KIAA0825, GRIK2, CA11, HERC1, PTPRG, DGKH, DMD, FRMD5,
SNRPN, RYR1, CDK17, SLIT1, SORCS1, ST6GALNAC3, RANBP17, ADGRB1, NETO1, PPP1R2P1, MARK1, UBASH3B, SPEG, PLCL2, TCAF1, DIP2C, SEMA5B, GNAO1, SGCD, HNRNPDL, ABLIM1, ATP1A3, GABRG3, PPM1H, KRIT1,
AHCYL1, TAC1, OTUD7B, TNIK, SFPQ, PTK2, ADCY3, NEGR1, GRIA4, MEST, ARHGAP39, UPF3B, PLCL1, ANKRD11, PDE4A, ADGRB2, OSBPL3, PTK2B, CDH11, CDH9, ZNRF1, RPH3A, DGKB, FOXP2, JPH4,
ZNF385B, CELF2, CDKL5, CACNG4, HS3ST4, DRD1, LSAMP, PDZD4, KCNK2, NLGN1, PMEPA1, GOLGB1, PCCA, SNTG1, PPP1R37, CELF1, MPC1, MGLL, PCBP3, CA10, BBS9, GABRA2, KCND2, GULP1, NTRK3,
PPP2R2A, MDH1, TTC3, FGF14, CHST11, TLE4, COL27A1, EFR3B, RXRG, FBXW4, CACNA2D3, UNC5D, MAT2A, PDCD4, UBL3, SLC25A25, RGS7, DOK6, PCDH17, PLCB1, ACYP2, SLC44A1, FRMPD4, SLC4A4, ITPR1,
UBN2, MT-ND1, PRKCB, PCP4, PELI2, ANO6, DEPTOR, GPHN, GNG7, DPP6, MICU1, NTRK2, SH3RF3, RYR3, SPOCK2, CACNA1B, ATP8A2, ATP2A2, SLC44A5, GPM6A, NOL4, KIF1A, FRMD4A, MT-CO2, ARHGAP32,
ADCY2, NAV2, EPHA6, ACTN2, PJA2, ZRANB2, SEMA3A, GALNTL6, BSN, RSRP1, USP29, TBL1X, SLIT3, NPAS2, WWC1, CARMIL1, BRINP1, NRCAM, RGS20, RABEP1, STXBP5L, NBEA, CDK14, SYT7, PPP1R2,
SNX25, TTR, PLP1, SYT16, GMDS, GPM6B, AGBL4, PHLPP1, NRXN3, RPS6KA3, GPR45, DDX50, EVL, SF3B1, EHMT1, NR3C2, CPE, SLC24A2, CNTNAP3C, REPS2, PDE4D, HDAC9, TRIO, MEIS1, IGF1R,
TMEM117, SORCS2, NOS1AP, NF1, MDGA2, TULP4, SEMA6D, KCNAB1, CHN2, CBL, ROCK2, RABGAP1L, NRG3, GABRB1, PHACTR1, MAGI2, GPC6, PPP3CA, GABBR2, RIPOR2, ANK2, SORL1, RBM20, KCNMA1, CNKSR2,
CACNB2, CYP46A1, MT-CO3, WASF1, PDE1A, KANK3, CREB1, ATF6, SPON1, SEC14L1, CD47, MYO16, LMTK2, GAD2, AFF4, DPP10, STRIP2
